Organism: Homo sapiens
Source: Enrichr library LINCS L1000 Chem Pert
Set type: genes differentially expressed after treatment with a drug or compound
Resource: https://clue.io/

Up-regulated or higher (65):
ADAMTS1, ALDH5A1, ARMCX1, ASS1, BST2, BTN3A2, C14orf132, CAST, CD24, CD93, CYBA, DCLK1, DEPP1, DNAJB2, DNM1L, DPYSL2, EFNA1, EFNB2, ENO2, F13A1, FCGBP, GOLGA8B, HDAC6, HERC6, HLA-F,
IFI27, IFI6, IFIT1, IFITM1, IGKC, INSR, ISG15, LGALS3BP, MAOA, MGP, MMP7, MTUS1, MX1, NEAT1, NFIB, NR2F2, NUPR1, PAN2, PAPSS2, PIK3IP1, PLXND1, PROM1, PSMB8, PTPRK, RBM6,
RGS5, RNASET2, RSRP1, SELE, SELENOP, SLC35E2B, SYNM, TCFL5, TFPI, TMSB15A, TPP1, TRIM2, TSPYL5, TST, TXNIP

Down-regulated or lower (39):
- PAK1IP1 (PAK1 interacting protein 1)
- BASP1 (brain abundant membrane attached signal protein 1)
- TIMP3 (TIMP metallopeptidase inhibitor 3)
- PCNA (proliferating cell nuclear antigen)
- NQO1 (NAD(P)H quinone dehydrogenase 1)
- STXBP6 (syntaxin binding protein 6)
- PEA15 (proliferation and apoptosis adaptor protein 15)
- MAGEA3 (MAGE family member A3)
- SNRPB (small nuclear ribonucleoprotein polypeptides B and B1)
- RGS1 (regulator of G protein signaling 1)
- SSBP2 (single stranded DNA binding protein 2)
- SNRPG (small nuclear ribonucleoprotein polypeptide G)
- CD48 (CD48 molecule)
- KRT17 (keratin 17)
- S100A9 (S100 calcium binding protein A9)
- KLHL7 (kelch like family member 7)
- HOXB2 (homeobox B2)
- CPB1 (carboxypeptidase B1)
- NAMPT (nicotinamide phosphoribosyltransferase)
- ABCC5 (ATP binding cassette subfamily C member 5)
- UPK1B (uroplakin 1B)
- RBP1 (retinol binding protein 1)
- ENC1 (ectodermal-neural cortex 1)
- MUC16 (mucin 16, cell surface associated)
- S100A8 (S100 calcium binding protein A8)
- PHLDA1 (pleckstrin homology like domain family A member 1)
- NTS (neurotensin)
- LSM1 (LSM1 homolog, mRNA degradation associated)
- TPM4 (tropomyosin 4)
- DUSP2 (dual specificity phosphatase 2)
- GINS2 (GINS complex subunit 2)
- NXT1 (nuclear transport factor 2 like export factor 1)
- DDX21 (DExD-box helicase 21)
- MSMB (microseminoprotein beta)
- SIK1 (salt inducible kinase 1)
- PDGFRA (platelet derived growth factor receptor alpha)
- THBS1 (thrombospondin 1)
- HOPX (HOP homeobox)
- SCGB2A1 (secretoglobin family 2A member 1)

Set: LJP005 HT29 24H-GSK-1059615-1.11
